# CSNK1A1 knockdown 96h MCF7

Organism: Homo sapiens
Source: Enrichr library L1000 Kinase and GPCR Perturbations
Set type: genes differentially expressed after knockdown, knockout, mutation or overexpression of the named gene
Resource: https://clue.io/

Up-regulated or higher (300):
ZPBP, MCF2L2, HP1BP3, PSG1, CACNA1E, RBMXL2, UBQLN3, TEX12, ACTL7B, ZNF134, PAK5, SLC8A1, LOC100505870, OMP, RPS14, FNDC8, MRTFA, URB1, TSBP1, DIAPH2-AS1, CTAGE11P, NFATC4, ZFP64, PRO2964, PPP1R7,
KCNE1, INHA, PCDHA6, MTMR7, ZNF780B, PDE12, OGFOD2, CNNM1, SPATA1, MROH7, GLP2R, LCOR, OR11A1, OR1E1, UBC, ITGB1, ZNF350, AGBL3, MTUS2, CCDC30, NAG18, ZNF778, PKD2L2, PDE6C, SLC38A7,
DRD1, GPR6, PDZD7, NCOR2, CBY1, ZSCAN32, MTMR3, ANXA2P1, EEF2, HCG9, ACTG1, ZNF613, VIPR2, IGHG1, TEX28, PEX16, RPL13A, PLA2G2F, HIC1, LATS1, ZNF614, HSPA1L, SSUH2, SPEF1, FBXW2,
SUPT7L, ZNF234, OSGIN2, FAM135A, PAPOLB, LOC100127886, OR1A2, EDA, LRRC23, SPO11, TSPY1, H4C7, SCAI, GAPDH, SLC25A31, MRPS18C, SYNGR1, MYO7B, TMEM74B, DNAJC16, DNAH6, ASB1, SCRT1, OR10H2, HHLA1,
PIERCE1, ZNF407, TRIO, OR7A10, CYLC2, SYCE1L, CYP2U1, TAF1, PTH, ADGRV1, SLC2A4, HTR1B, DCHS2, GCM2, LGALS14, CEACAM21, TAS2R13, CDK13, IVD, RFX1, CHRND, ACTL7A, JHY, ZNF3, LOC100505960,
BOK, UBOX5, LINC03124, GPR176, GTPBP10, GFOD3P, E2F2, RERE, KIAA1654, GEMIN8, IL25, TNFRSF9, NDST1, CDKN2A-AS1, ZNF214, ADAM18, FEZ2, SYN3, WNT6, SEMA7A, PSG2, HOXA3, BPESC1, ATG12, PCDHB17P,
LIMK1, LRP2BP, ZNF81, MIP, PRKACA, GABRQ, DKKL1, FAM204A, DFFB, PTPRJ, MAPK4, SOCS7, ARL15, SCARB1, HPCA, ZNF674, CAPN10, DKFZP434C153, LINC00837, ACOXL, ACRV1, WAPL, GPR135, ADAM29, DAZL,
RFPL3S, HIF1AN, TMC7, CERNA1, STEEP1, IFT38, DDOST, HR44, TCTN1, RAVER2, TRPC3, VWA7, EFHC2, TOM1L2, LOC51145, DELEC1, EPB41L4A, EXOSC1, AP4E1, GJA5, KRTAP5-9, CAPN11, PRR14L, AVPR1A, SCAND2P,
AANAT, NPVF, BRSK2, IFNA2, HSF2BP, SMG7-AS1, PAOX, MCPH1, RPL7, MED31, TUSC2, HLA-DOA, TTC21B, GAD2, WDR70, CEP104, NOS1, TSPAN2, LYPLA2, LOC79999, HCN4, KLHL18, CHRNB4, KCNA2, DNAI4,
ZNF549, CATR1, KRTAP1-3, ZNF132, WIZ, CAMKV, MINDY2, MC3R, ELOA2, KNL1, PDE10A, CEACAM4, OR7E156P, CCR6, ZCCHC14, ATXN8OS, VPS53, RPS2, POFUT2, CACNA1B, RAB30, OR2H1, DNAI2, ZNF41, PLA2R1,
FSCN2, GLRA3, DNAI1, SLC25A42, PITPNM3, IZUMO4, CCT6B, ZNF154, ASB4, KCNK13, SRC, PDHA2, MEAK7, SLC4A10, LYPLA2P1, TSNAXIP1, H2AP, RFPL1, TEC, STAM2, TULP2, LINC00588, NEK11, TSGA10, GPX5,
TRPC2, COLQ, CFAP46, PPEF2, TNP2, BTG4, EEA1, CD22, CDK3, IFNA1, LINC01587, NF2, A4GNT, KRTAP9-9, TTLL1, TIAM2, FKRP, ZNF80, PRKN, HRH4, CFAP68, IMPG1, RBMY2FP, SLC25A6, KDSR

Down-regulated or lower (300):
TMF1, PCDHGB5, AKIRIN2-AS1, OCLN, OR2B6, DNAJC9, KLF17P1, KIF4A, NCAM1, CLN6, RGS6, ERP44, NUP205, SART1, ZNF484, APOL5, TEDAR, INCENP, ZWINT, EEF1B2, ID2B, ECE2, VSX1, NUP85, LINC01558,
INTS3, MAG, KCNK10, GUCA1B, BUB1, TTC13, SIRPG, FLJ21369, ZBP1, PLK4, PPIF, MCM3AP, E2F1, DCAF13, SLC5A4, IRS4, CRYGB, IL5RA, PRDM9, ATAD5, SF3A1, RCE1, DMC1, NUP88, GUCY2C,
DAB1, GPR45, NEUROD2, NCAPH2, WDR4, CADPS, CD5, C14ORF56, JMJD6, GPRIN2, SMC2, BTC, DNAJB12, NUDT7, GPR75, TBL1Y, RBP3, SLC15A1, GRK2, ZDHHC6, IFNA7, ASB7, C13ORF41, TXNDC15, ENTPD2,
TRBV10-2, GPR32, CNOT9, CCNE2, CREB3L2, DSCC1, HMGB1, DLX6, SEMA6A, ALOX12B, HTATSF1, LOC100294145, RUNX2, RPS3A, LPAL2, KRT83, SULT1E1, KRT36, FAM153A, HNRNPA2B1, ASIC2, PDE11A, INTS14, SLC19A4P, TLE3,
RPS28, LOC730227, LDB3, KIF25, ERN2, POLH, APBB1, ASNSD1, MAGEA10, HNF4G, DDX23, ADGRG3, UBE2V2, TUBA1B, ARMCX4, LMF2, SPIDR, ATG10, CHRNE, REEP4, TAFAZZIN, HSD17B10, DRICH1, SMC4, ZIC4,
KIF15, WDHD1, IKZF2, ODAD2, CCDC82, NAT8B, TYMS, IL36R, KIF20B, KIR2DS3, MED27, HTR6, ALOXE3, HNF1A, MAU2, KIR2DL1, KCNK7, TIAL1, COX5B, LGALSL, PRKAA2, APBA3, SLC22A6, LCAT, CNPY4,
FN3KRP, HAT1, GGTLC2, RIPPLY3, LOC646934, HGC6.3, AKAP6, TOP3A, CCZ1, KRT84, TBX4, FANCI, TBX6, DAO, PBOV1, MCM4, TAAR3P, CEP97, GPR85, WNT8B, NOS2, HCFC1, COPS5, TLX1, TRD,
MKI67, HNRNPD, ADORA3, GP6, KPNA1, DIO3, SCIN, ACD, ABCB8, IARS2, PSMC3IP, RPRM, RPS7, ENOPH1, CNGB1, POLG, RBM42, FETUB, CRX, IL22RA1, USP49, LOC100287483, MYEF2, SUCLG1, RPA2,
OPRM1, NOL10, IFNA16, SF3B3, AKAP7, HAUS5, CACNG5, PRDM1, MUTYH, ADAMTS12, RRM1, MEPE, IFNA21, OR7C2, CLSPN, HTR1E, TIMM17B, FANCC, KIR3DS1, TONSL, SLC34A1, WRNIP1, LOC282997, TBC1D29P, ELP1,
HAPLN2, NUP188, CD163, KCTD9, RFC1, FAM182B, MCF2L-AS1, SAFB2, XAB2, BRCA1, TTI2, PRDM5, STRN, RIMS2, POLR2I, TIMELESS, UBE2C, LMAN1L, POLQ, ADH6, SLC13A1, CCDC33, RAB40AL, MYOZ3, DAPK2,
SLC52A1, HS3ST3B1, TRPM3, NSUN5, USH2A, GPATCH4, TPT1, HOXD13, PSMC2, MBTPS2, KCNAB3, CEACAM3, KIR2DL4, FGFR2, ITGA9, GALNT8, SEC61G, TMEM214, SLC5A12, GPR19, KIF24, LOC100508797, WDR76, PACC1, MTFR1,
FAM66D, LOC100130331, FABP2, PTMA, OR1D2, FBXO40, ADAMTS7, ADAP2, EPO, TRIM15, SLC22A2, STAMBPL1, GABRG3, TTTY2, CENPO, MTHFR, ABCB6, MT4, SLC30A5, BRF1, COQ3, IL18RAP, RPL28, FANCE, ATF7
